Organism: Homo sapiens
Source: KnockTF
Method: differential expression after knockdown or knockout of a transcription factor or cofactor; direction is not given

Most changed genes, in the source's order (500):
SLC2A12, GNE, TMT1A, OR11H1, GPX2, CPNE2, WNT5A, MYO5C, LCP1, IFITM3, MFSD6, THBS1, MGAT4A, GXYLT2, GABRP, ROBO1, ABHD5, HINT2, OLFML2A, PLEKHA3, FBXO27, RNF144B, GALNT7, NAALADL2, ALDH3A1,
SMAD6, AOX1, F2RL2, ETNK2, TINAGL1, LOC100129034, BMP7, ALDH3B2, IPPK, AGPAT4, CTSO, SCMH1, UTP3, RGS2, KRT4, KRTAP3-1, ROCK1P1, FYB1, DOCK4, TC2N, FRG1, IFITM2, ACP3, SHMT1, RTKN,
SH3D19, NT5E, MCRS1, PTBP2, TOR1AIP1, AKR1B1, INHBB, ARPC3, DPP3, CYP4F3, EDN1, LYPD6B, XPR1, COQ5, BMP5, EFEMP1, MAML2, TMEM64, ARSB, CYP1B1, DAG1, CPT1A, BMP4, NUDT2, SULT1E1,
TSKU, STRA6, CAPN14, NDRG3, PLLP, SCARA3, PXDN, SLC22A4, HS3ST3B1, GPC6, TLR5, FLRT3, NDRG2, NETO1, H2AC21, CHML, CASP3, CORO2A, SCD5, PRR13, SMARCD2, SLC38A9, FLRT2, CP, NME7,
PDE5A, MIR3189, SNTB1, AKR1C2, LHFPL2, TNFSF10, SNX16, DAPP1, NAP1L5, PSG9, ARHGAP42, H2AC15, LATS2, CHST6, ATP6V1D, TCF12, ARL2, PCDH7, ENPP1, MBTPS1, TNS4, CDC14A, RANBP6, BCL6, ATG16L1,
CCNY, MIR205, CREB3L2, SERPINB4, SCNN1A, MIR614, SLC26A9, ARRB2, SEC24A, PLAT, KBTBD8, KLHL4, FREM2, HSPA14, ZFP36L2, DTNB, FRK, FAM89A, IL1RAP, CNN2, H2BC8, LARGE2, DNER, COX7C, TMPO,
CLEC7A, ATF3, LRRC26, GRHL3, HEG1, PCSK6, ELK1, KYNU, PDCD6, IFT70B, SAMTOR, H3C13, NPEPPS, SNORA20, PTPN21, RHOBTB3, SERPINB8, PDGFD, HIPK2, SNORA38B, CLIP4, SLC6A9, MGAT4B, GCC2, KCTD3,
H3C10, SNORD111B, VILL, ZNF367, H2BC15, WDR54, CTR9, GCNT1, H2BC14, TMEM117, DOLK, LTBP1, FSTL1, GRAMD2B, DHRS3, SLC26A2, NDST1, DUSP19, SHOX2, TMEM144, CAST, PLCE1, CASD1, DNAJC7, CCNJ,
TMTC1, MIR221, CD22, PPM1K, RASA1, LIPA, MAP1B, AMIGO2, ERBB2, ITGB5, SAT1, STK38, CCDC32, ST6GALNAC1, STK4, SFTA1P, SNORD71, TMEM154, MTF2, IFITM1, GLTP, TTC39A, TAB3, EPB41L1, CPOX,
TMC5, SLC12A2, MAN2A2, CRTC3, UROD, CHAC1, SPRR1B, HTR1D, TUBG1, EGLN3, DNAAF19, GPC4, ZRSR2, ARL14, STX6, SRM, SETD7, CALCOCO1, NHLRC3, ITPRIPL2, TMPRSS11E, TUBG2, CDC37L1, H3C11, SYNE2,
USP44, RANGRF, S1PR3, SLC9A6, SRPK2, CABYR, CRIM1, EYA2, EIF4E3, BICC1, RBPJ, TIFA, ST6GALNAC2, FNIP2, ANKRD13A, IL1A, LAD1, AP4S1, DYNC2H1, TRAF7, AGR2, STON2, PNPO, ZNF468, PTPN18,
XYLT2, MRAS, TMEM170A, GBP3, ZNF622, FLII, BTBD7, AHR, SPAG7, SENP2, GDPD3, SERINC2, SYTL2, MCCC1, ZNF704, CYP7B1, NEDD9, EIF4E2, PCDHGA8, OR11H2, FHL2, MEGF9, FNBP1, GJB2, CDK6,
POLR1F, STOM, MEX3D, SNORD93, SVIL, VSIG1, SPRR3, CEACAM1, ABCC1, ASB6, SMAP2, DAPK3, GPRC5B, AATF, UBASH3B, SDC2, CTH, WNT7A, EIF5A2, C12orf60, ADCY7, MCAT, NAV3, BACE2, FAM234B,
ITPK1, SHROOM3, DUSP10, PIAS3, VIPR1, XRCC4, DHPS, ATP6V1H, DLX5, PEX11B, TOB1, CMTM7, THUMPD1, HMGB3, SNX8, SLC37A3, TNFRSF21, GYG1, NIPAL1, SLC50A1, PPIL4, KLHDC1, STX12, NSMCE2, RWDD2A,
PRKCA, TP63, ADAM28, ELL, CTNND2, LMLN, SAV1, PTP4A1, RSPO3, B4GALT1, INPP5B, BMAL1, CIRSR, RETSAT, PISD, PINX1, HYCC2, PLAG1, LOC100132356, DPY19L3, GJB5, NMRAL2P, PAX9, NFIA, ZNHIT1,
SLIT2, SNORD113-9, NAGA, P2RX4, EMP2, ALG3, PLA2G4A, GSTK1, NRP2, NMT2, ITPRID2, CHMP6, GET4, ATXN7L3B, OSBPL11, H4C5, FKBP14, MID1, ERCC6, GLMN, SH3BP4, SVIP, SMURF1, EPN1, SUGT1,
RAB8B, IGF2BP1, ZNF488, ADI1, RAB8A, H6PD, IL17RE, ADRA1B, TRIM45, ZNF185, EPB41L4A, RALB, CPD, POC1B, BTBD10, CNKSR3, YTHDF3, CDH7, PCYOX1L, LZTFL1, SRP14, PLD2, ACER2, CYP3A7, HSPA1A,
CYRIB, EBPL, PLCB4, LEF1, LOC374443, GADD45A, C1RL, IFT46, NIPSNAP3A, HIF1AN, RRP36, GDF15, BMP6, MLKL, FOSL1, LHPP, FRMD4A, SNX29, TULP3, SKA2, ZMAT3, ANKZF1, SOX4, CDV3, FGFR3,
SERPINB1, WNT7B, ALDH1A3, TMEM71, OR7C1, MRPL44, CARD19, CD46, TSPYL2, FAM171B, TARS2, RBMS1, CAP2, CTDSPL, MRM1, RCE1, MBNL3, MAF1, ZDBF2, ZNF778, IFITM4P, GNA11, CEP43, B4GALT6, USF3,
CBX1, AGPAT1, SACK1A, HSPA1L, SLCO3A1, TSC22D3, ZMIZ1, FLJ42627, CA10, RSL24D1, SELENON, NRBP1, SPDEF, CBLB, SKP2, NUP43, TMPRSS4, GPR160, B4GALT2, COG2, FBXO36, RASGEF1B, IFT88, C5orf22, YDJC

Perturbed factor: NFYA (DataSet_01_288)
